EPHA6 knockdown 96h HCC515
Homo sapiens, Enrichr library L1000 Kinase and GPCR Perturbations

Set type: genes differentially expressed after knockdown, knockout, mutation or overexpression of the named gene
Resource: https://clue.io/

Up-regulated or higher (300):
E2F5 ZBTB33 C14orf93 FHIP2B SH3BP1 CEP72 OR52A1 CEP250 POU2F1 SLC22A7 VPS53 TAS2R14 IL20RA TSLIG2 NOL10 TRIM21 MYBPC3 EXOC2 PCM1 SLC35F5 CAPN10 TBC1D2 ADGRB3 CCDC22 PKIG
FOXF2 SNAP25 LRRC14 PPP1R13L PPT2 HLCS METTL2B NSUN5 FAM76A DMC1 SRC CCDC6 SPTBN4 KAT2A MAPK7 AP4E1 BCL2 ZNF205-AS1 SREBF2 PDE7B SLC34A2 HP ATXN2 MFSD6 PPP1R3D
EFNA2 CCNG2 ADGRV1 FSCN2 POU2F2 SIGLEC6 KRTAP5-8 RGS12 ZNF780B ARHGAP24 AZI2 VPS26C AFAP1 RHBDD3 BPY2 MAGEA8 TIAM2 SP2 TBX2 MAGEB4 POLM EXOSC2 LRRC32 H2AC4 TPD52
HCRTR1 ESR2 PPP2R1A CFTR IKZF4 MCF2 GAST CEP41 GRIK1 DOP1B ZNF638 AFF3 ADGRE1 CAMTA1 CANT1 EEF1AKMT2 GJA9 PPFIA3 SH2B1 LCT RAB3B KRT34 KRT9 SMG6 PRDM13
PRDM8 KRTAP4-7 HOXB5 KIR2DL2 MGAT5 ZNF80 MGC13053 CELF1 LOC92249 COX10 BFSP2 LMTK2 PIGP IL5 GUCY2D TM9SF4 ZBTB7C INCENP MOB4 MLLT10 DNASE1L2 GNAT3 SCRIB LIMA1 TLR7
FGF6 AQP3 MAP4 TMEM238L CYP4F8 KRTAP9-9 SLC25A42 PTGER4 OSBPL2 TSSC4 GRTP1 FBXO4 NEIL1 PPEF2 ULBP1 MTRF1L CYTIP PNMA2 TMA16 PLD1 BOK ZNF674 SMIM8 ZSWIM1 ALG8
NUMA1 MCF2L2 RARS2 RAVER2 OR2F2 TCOF1 IFT20 WDR7 SLC25A6 LCMT2 LINC01711 SLC5A7 CRK CIB2 LOC100506571 TLX2 ARK2N KIFAP3 TRGV5 GTPBP4 ENSA BCS1L RTEL1 NEU2 LGALSL
CMKLR2 PRX RAB28 PDE3A CORIN SCN10A ARNT MEAK7 ANK2 KPLCE DRICH1 BEAN1 ALDOC GNRHR ABCB4 EVX1 NCK2 GABRR1 LAGE3 GLP2R ZNF268 TTI1 LPCAT3 TMA7 IL9R
LINC00837 POLR2J2 IVD TAF6 IER2 KCNA10 SATB2 AVPR1A DRD3 DYNC1I1 MCPH1 NLRP3 CDK10 GATB GLP1R SLC4A8 SIRT3 NDC1 ERCC2 NOD1 ZNF355P SLC25A31 FLII SYK HNRNPL
CUX1 PRR3 DISC1 VPS39 GSTM1 DUSP3 GUCY1A2 SLC4A10 SEPTIN11 HACL2 LIG3 RECK NFATC1 NAP1L2 NYX VKORC1 ADAMTS12 GPR173 ZNF81 SPRED2 ELP3 S100A2 KCNK15 MRM3 UPF1
ANO1 CCDC144A ARFGAP1 TBCE SCAI CLUH ZNF157 ADAMTS1 VN1R1 EVPL PLAT NPAS1 SMYD2 AFF4 FETUB MAL PAPSS1 NIPBL CAPN11 EPN1 INO80D EXTL1 ANKRD26 SORCS3 PPP2CB
TRA2A NOC4L FRMD4B STEAP4 ZEB1 PRSS1 CNTN5 SCAND2P RPL19 NPDC1 PCDH11X FOXP3 SPTLC2 AANAT MORC1 FASTKD4 MRTFA ABCF2 SEL1L PILRB PCDHB17P TNPO3 OR2S2 GFM1 NDUFA5

Down-regulated or lower (300):
ACHE, ACRV1, ACSL3, ADAM18, ADAM20, ADAMTS8, ADCY10, ADM2, ADRA1A, ADRB1, AEN, AGXT, ALG5, APPBP2, ARFIP2, ARSB, ATP1B4, ATP2B3, ATP8B1, ATXN1, BAZ2A, BCAR3, BCAS2, BIN1, C14ORF56,
C1D, C1orf105, C1orf21, C3orf36, CABP1, CACNA1F, CARM1, CASP7, CBY1, CCDC106, CCDC33, CCDC85B, CCNB1, CCZ1, CD6, CDC14A, CDHR1, CDSN, CEACAM3, CEBPA, CEP83, CFAP46, CHM, CLCN3, CLCNKB,
CLEC4A, CLN8, CMKLR1, CNDP2, CNOT4, COPS8, COQ10B, CPAP, CRBN, CREBBP, CRYGA, CSRP1, CTSC, CTSO, CYLC1, CYP2A7, CYP2C19, DAPP1, DDR1, DDX52, DGCR11, DIP2A, DNA2, DNAJC8, DNASE1L1,
DUSP21, DUSP4, ELOVL6, EMILIN1, ERC2, EYA3, F2RL3, FAM182B, FBP2, FBXO24, FBXO40, FEM1C, FGF16, FGR, FLI1, FNDC4, FOXL1, FOXM1, FOXN1, FRS3, GALNT11, GALNT7, GAP43, GAS8-AS1, GCM1,
GDAP1L1, GHSR, GIGYF2, GNAS, GPC4, GPC5, GPR31, GRIN2B, GRIP1, H2AX, HBBP1, HDAC4, HESX1, HGFAC, HOXB8, HPN, HS3ST3B1, HTR7P1, IFNA16, IFT88, IL19, IL23A, IL3, IL36A, INTS6,
IRGC, ITGA5, KALRN, KIF20B, KIF21B, KLF10, KLHL11, KLRF1, KRT31, KRT32, LAIR2, LDB2, LDHAL6B, LGALS9, LILRB1, LILRB2, LILRB3, LILRP2, LOC100128640, LOC100294145, LOC441601, LOC57399, LOC646934, LOC729799, LPAL2,
LRRC23, LRRC3, LY9, LY96, MAP1B, MAP2K3, MASP1, MATN1, MED8, METTL13, MOB1A, MRPL20, MTMR1, MTNR1B, MYBPC1, MYF6, MYL10, MYOZ1, NACA2, NDP, NDST3, NEUROD6, NMUR1, NPC1L1, NPR2,
NSDHL, NT5E, NTSR1, NUP214, NUP42, NUP50, OAZ1, OR10C1, OR2J3, PAMR1, PART1, PBOV1, PDE10A, PHF24, PIAS1, PICALM, PICK1, PIP5K1A, PLOD3, PLPP2, PMF1, PMFBP1, POLR1C, POU6F1, PPBPP2,
PPFIA4, PPM1B, PPP1R12A, PPP1R7, PPP4R1, PQBP1, PRKACG, PRKAR2A, PROS1, PRR11, PRRG2, PSMC1, PTCH2, PTGIS, PTPN14, PTPN22, PVT1, RANBP10, RAP2A, RBBP6, RBM12B-AS1, RBMX, RGR, RNF41, RPL39,
RPS23, SAFB2, SARDH, SBNO1, SEC14L4, SEC24B, SERGEF, SIGLEC7, SLC13A3, SLC17A2, SLC25A23, SLC26A10P, SLC4A7, SLC5A2, SLC5A4, SLC6A5, SLC9A1, SMAD6, SNTB2, SOCS3, SP3P, SPAST, SPEF1, SRPRA, STMN4,
SUMO1, SUOX, SUPT3H, SUSD5, SZRD1, TACR1, TAL1, TBC1D15, TBL1Y, TBX4, TCL6, TCP10L3, TEDC2, TEF, TEX12, TFEB, TFIP11, TH, THAP10, THRAP3, TLE1, TM2D1, TMC7, TNFRSF10D, TNP2,
TPI1, TPM3, TPMT, TPO, TRD, TTC13, TUBB4A, UBE3A, UBQLN4, UBXN4, UCHL5, UCP3, UQCR10, USP29, USP9Y, VDAC3, VENTXP1, VGLL4, VHL, WHRN, XIAP, XPO1, ZKSCAN3, ZNF428, ZNF75D
